# BRD-K02747732

Organism: Homo sapiens
Source: Harmonizome dataset LINCS L1000 CMAP Chemical Perturbation Consensus Signatures
Set type: small molecule perturbation
Association: gene-small molecule associations by differential expression of gene following small molecule perturbation
Measurement: gene expression by L1000 assay

Increased expression (262):
TRH, MAPK13, CD177, MUC1, DDX52, ABHD14A, ADAMTS2, ZNF132, GPX7, TBXA2R, PSEN2, PJA1, GP5, TRO, PBX2P1, SYNE3, PRF1, C11orf21, MAP1LC3C, GZMH, ADAMTSL2, CD244, MFAP2, ADRA2C, KAZALD1,
ALDH1A3, EVA1B, EPCAM, PCOLCE, RUNX1, SLC2A1, HEG1, ANXA11, WFDC1, PIWIL2, TBKBP1, PXDC1, BEND5, CRIP1, KCNK10, ALPL, CD7, CCL2, TRMT61A, ENTPD3, SLC1A5, STXBP2, BDKRB1, PLCXD1, DHRS3,
CRISPLD2, SLPI, SHB, PI3, TGFBR3, PLLP, NKX3-1, ZNF506, SLCO4C1, S1PR2, PTPRU, PAPPA2, IL3RA, LINC01565, FRAS1, UPK2, FABP3, KRT12, NKG7, HERC3, MATN3, PGLS, IL26, ADGRF1, KCNJ15,
TNFSF14, CBFA2T3, CXCR3, FZD1, CRHR1, FBXO2, CRACDL, UPK1B, HSPB8, LAMA3, ASPSCR1, SRPRA, UXS1, NYNRIN, TRAPPC14, ZNF423, CLIC3, TRMT9B, FBLN1, ATG101, TMPRSS2, BARX1, OR7E14P, TPSAB1, SLC30A10,
HCN2, KRT19, LRRC32, RING1, NUDT4, DUOX1, POGLUT1, USP46, CDH22, ABCA11P, CLCN1, OLFML3, SMAGP, RNF17, SEMA6B, RASAL2, TBX4, CD160, CSF3, STON1, UTS2, SPINT1, GPX3, AIPL1, OR2H2,
BCAS1, TMC7, KRTAP1-1, C1orf56, SIK2, FARSA, KLF12, SYTL2, RAB8A, PHLDA2, HDAC4, MATN4, ASXL1, USP5, VEGFC, SCNN1B, LRP3, KCNK3, CLCF1, HS3ST1, JUN, ENTREP3, WNT11, SRR, KCTD17,
DENND2D, ARPC4, PKLR, PIH1D1, SLC44A4, LRP1, ZNF197, IGF2-AS, UBXN6, DRAM1, TGFB3, STK39, MSMB, GREM2, NCBP3, DHRS7B, LARP6, RARG, NGFR, ST3GAL1, SAMD14, VWA1, KLRF1, BYSL, FNDC8,
ARHGEF18, TGM1, TCL1A, KRT3, HACL2, CYP26B1, BIN1, FBLN2, SART3, DOCK5, DHRS1, UPK1A, SLC6A11, MBD5, KCNQ4, SCN5A, RBM17, A4GALT, NCR1, CNGA1, SUOX, ELN, MPDU1, CYP2W1, DMTN,
KLF1, STOML1, GPC3, PTPRCAP, CHRD, C3orf18, ANKRD53, LEP, TCEA2, KLK14, ZNF821, TGFB1I1, MAD1L1, ZBTB44, NGF, NME8, AKIRIN1, MAP2K3, STEAP4, GYPE, TMEM165, SLC35F5, KRT16, NABP1, HARS1,
AOC3, PKD1L1-AS1, GRK1, CD248, TLK2, EBF2, DKK1, SIX2, LAMB2, IBSP, TRIM58, PDCD2, EFEMP2, KRT14, WDR1, BAG5, SLC22A17, WFDC2, NR2F6, CCNJL, KIR3DL1, GCN1, UPK3B, OR10H1, CHST2,
THNSL1, PPRC1, HAS2, SLC35F2, ASAP3, OLFML1, EPS15L1, MATN1, KCNK15, CXCR4, MMP2, MAGEB3

Decreased expression (236):
HSP90B2P, ITGB5, STK25, CBR1, MS4A6A, SEPTIN2, STX1A, IMMT, SUN1, FOXN2, CD14, CCR1, BDH1, DCT, SP100, CUL3, BMX, APOBEC1, ASPM, CEP55, TFAP2A, CD163, NUP62, SSB, MELK,
CENPF, SV2B, NTSR2, CLEC2B, GPR37, SDCBP, CSNK1A1, GLYR1, IFNA21, KCNIP1, PRELID3B, PDLIM3, ASF1A, MC4R, TM4SF4, SYPL1, SERHL2, LUZP4, ZBED4, GABRA4, NDUFA5, SLC45A2, GGCT, PIK3C2G, PRDM13,
DDIT3, PMEL, ARHGEF5, KATNIP, RPS6KA6, RNF185, TOM1L1, CAPN10, ADAMTS12, CSF1R, CD4, MCUB, FARP2, RPGR, AADAC, LRRC8D, EXT1, HJURP, SDHC, NAXD, NECAP2, SLC7A7, NSUN5, ARL6IP5, RNF139,
TPX2, NDUFA10, API5, BMPR2, STX16, EIF4E2, THAP4, PPWD1, ELF1, MAFB, SLC6A15, NSUN5P1, PRG3, USP18, PTMA, TPD52, ILKAP, HMGB1, NDUFS1, DARS2, SF3B1, ICOS, PCNP, H2BC3, FMR1,
RIC3, NDST3, FCGR2A, CTAGE9, SH3BGRL, IFNA4, LMO3, TELO2, PEX1, PCLO, TTN, METTL17, HDHD5, IGFBP5, SLC38A1, NR0B1, UIMC1, SEC62, GIGYF2, MFF, CAMKV, SS18L1, FAM184A, PMPCB, ARL6IP1,
KNTC1, FAF1, LRRC14, EVI2A, VIP, ATP6AP2, ALDH1L1, EFCAB14, CEP15, TBC1D4, C2CD2L, GABRB1, CDC50A, PDS5A, DDX50, ZCCHC2, PCMTD2, SFRP1, SYF2, CCNI, HNRNPA0, CCNP, NEK2, SLCO2B1, LMO2,
IFNA14, UGT2B15, SENP6, ENY2, PSMD1, ZNF75D, DNAH6, N4BP2L2, HRK, NAP1L1, TNFRSF11A, PPP1R7, PSMC2, NAGA, SGSM3, IK, FBXO38, RAD21, COPS5, ETNPPL, GABRA5, STARD5, MTMR6, PUM2, PAX3,
MACROH2A1, FZD6, PTPRC, APOE, CCDC28A, HSPA1A, DHX40, PLCH1, ANKMY1, STXBP6, CLPX, NCKAP1L, DUSP11, GSTM1, SCAMP1, MOB4, ELOVL2, SDC3, THUMPD1, SRGN, AKR1B10, PPFIA2, RNF115, RNF7, AKAP1,
SYMPK, SAC3D1, LRTM1, INA, RC3H2, MTERF4, NXF2, ETS2, GOLGA7, MGP, RTF1, LARP7, AIF1, BCHE, PGAP4, CLEC4M, USP13, H2BC14, MAPK8, RNASE2, NEAT1, N4BP2L1, TNFSF10, ZNF146, FAM163A,
SCP2, ANKZF1, TEDC2, TRIP4, KIF20A, C1QB, PAQR6, GJA1, PASK, ZC3H15, USO1
